Organism: Homo sapiens
Source: Harmonizome dataset CMAP Signatures of Differentially Expressed Genes for Small Molecules
Set type: small molecule perturbation
Association: gene-small molecule associations by differential expression of gene following small molecule perturbation
Measurement: gene expression by microarray

Increased expression (100):
CDH3, SNX19, LDLR, SAMHD1, OGFR, BICD1, ZFP36, UBE2O, ZFP64, ARHGEF5, ATN1, TMEM127, GYPB, TXNL4A, ARVCF, GRM4, NAP1L1, GLG1, VIPR1, ITGA3, ICOSLG, GRIP2, MPP2, MBD1, CLDN15,
STAT4, ERBB3, ATP6V0A1, FBLN1, AVPR1B, RASSF1, ELMO2, KCNJ5, CCDC7, RUNX1, SLC7A11, ACOT9, DCLRE1A, PECR, ASB7, SIRPA, KLF15, RANBP3, PPIL2, GP2, CCNL2, FZD1, VPS13D, MTARC1, LGMN,
MMP25, MRC2, GINS3, HNF1A, SLCO2A1, ELF4, GALR3, POLD1, MNS1, HAB1, NDST2, RIOK3, MACO1, NOL3, RBMS2, MAP7D3, EHD1, GRK6, BMP6, FBXL7, SEC63, BAZ2A, SLC37A1, ARHGEF17, NDC80,
LENEP, VRK3, C1orf105, POLG, ZNF609, NDRG2, LINC00339, HCFC2, MYL10, EFNB3, DAGLA, UBE2D1, NOP16, ARHGEF6, APCS, ICAM1, SHFL, BCL7A, MFSD12, TNFRSF21, CDYL, GTF2F2, VIM, LYN, MOB3B

Decreased expression (97):
- PCDHB6 (protocadherin beta 6)
- CST4 (cystatin S)
- RIPK1 (receptor interacting serine/threonine kinase 1)
- HOXC4 (homeobox C4)
- FRG1 (FSHD region gene 1)
- ATXN8OS (ATXN8 opposite strand lncRNA)
- SLC50A1 (solute carrier family 50 member 1)
- JMJD4 (jumonji domain containing 4)
- ART1 (ADP-ribosyltransferase 1)
- DGCR11 (DiGeorge syndrome critical region gene 11)
- ANXA2P3 (annexin A2 pseudogene 3)
- MYL12B (myosin light chain 12B)
- MAPK10 (mitogen-activated protein kinase 10)
- MTNAP1 (mitochondrial nucleoid associated protein 1)
- IL1B (interleukin 1 beta)
- CCNP (cyclin P)
- CCDC170 (coiled-coil domain containing 170)
- MYL1 (myosin light chain 1)
- CRABP1 (cellular retinoic acid binding protein 1)
- XRCC2 (X-ray repair cross complementing 2)
- MAD2L1BP (MAD2L1 binding protein)
- JRKL (JRK like)
- RLBP1 (retinaldehyde binding protein 1)
- ECHDC2 (enoyl-CoA hydratase domain containing 2)
- TRAPPC14 (trafficking protein particle complex subunit 14)
- PCP4 (Purkinje cell protein 4)
- GIT1 (GIT ArfGAP 1)
- CD80 (CD80 molecule)
- DNAJC24 (DnaJ heat shock protein family (Hsp40) member C24)
- HS3ST2 (heparan sulfate-glucosamine 3-sulfotransferase 2)
- BPIFA1 (BPI fold containing family A member 1)
- UNC93B1 (unc-93B1 regulator of TLR signaling)
- ECE2 (endothelin converting enzyme 2)
- HOXA5 (homeobox A5)
- ASTE1 (asteroid structure-specific endonuclease 1)
- RETSAT (retinol saturase)
- SLC6A4 (solute carrier family 6 member 4)
- SMPD2 (sphingomyelin phosphodiesterase 2)
- TMEM121 (transmembrane protein 121)
- TSNAXIP1 (translin associated factor X interacting protein 1)
- IL19 (interleukin 19)
- ZNF652 (zinc finger protein 652)
- SCIN (scinderin)
- QTRT1 (queuine tRNA-ribosyltransferase catalytic subunit 1)
- GALK1 (galactokinase 1)
- CAMKMT (calmodulin-lysine N-methyltransferase)
- SGK2 (serum/glucocorticoid regulated kinase 2)
- OR12D2 (olfactory receptor family 12 subfamily D member 2)
- PCDHGA1 (protocadherin gamma subfamily A, 1)
- CD3E (CD3 epsilon subunit of T-cell receptor complex)
- KIF20B (kinesin family member 20B)
- DCP1A (decapping mRNA 1A)
- MAPK3 (mitogen-activated protein kinase 3)
- ZNF557 (zinc finger protein 557)
- CROCCP2 (CROCC pseudogene 2)
- FRMD1 (FERM domain containing 1)
- KCNN1 (potassium calcium-activated channel subfamily N member 1)
- ZNF446 (zinc finger protein 446)
- SLC19A3 (solute carrier family 19 member 3)
- METTL8 (methyltransferase 8, tRNA N3-cytidine)
- SPRY1 (sprouty RTK signaling antagonist 1)
- ZNF266 (zinc finger protein 266)
- TCEA2 (transcription elongation factor A2)
- GOT2 (glutamic-oxaloacetic transaminase 2)
- ESPN (espin)
- CD53 (CD53 molecule)
- WDR19 (WD repeat domain 19)
- DISC1 (DISC1 scaffold protein)
- COX6A2 (cytochrome c oxidase subunit 6A2)
- MINDY3 (MINDY lysine 48 deubiquitinase 3)
- FAM171A1 (family with sequence similarity 171 member A1)
- S1PR4 (sphingosine-1-phosphate receptor 4)
- BCL10 (BCL10 immune signaling adaptor)
- RAB33B (RAB33B, member RAS oncogene family)
- ZMAT3 (zinc finger matrin-type 3)
- PRDM5 (PR/SET domain 5)
- KIR2DL3 (killer cell immunoglobulin like receptor, two Ig domains and long cytoplasmic tail 3)
- CYP26A1 (cytochrome P450 family 26 subfamily A member 1)
- PIN1 (peptidylprolyl cis/trans isomerase, NIMA-interacting 1)
- DHX57 (DExH-box helicase 57)
- PADI1 (peptidyl arginine deiminase 1)
- DENND2B (DENN domain containing 2B)
- NOX5 (NADPH oxidase 5)
- PCDHB3 (protocadherin beta 3)
- ERN2 (endoplasmic reticulum to nucleus signaling 2)
- KCNA6 (potassium voltage-gated channel subfamily A member 6)
- ATP11B (ATPase phospholipid transporting 11B (putative))
- ZNF264 (zinc finger protein 264)
- PCSK7 (proprotein convertase subtilisin/kexin type 7)
- GPX2 (glutathione peroxidase 2)
- INO80D (INO80 complex subunit D)
- XAB2 (XPA binding protein 2)
- DIP2A (DIP2 acetate--CoA ligase A)
- OAS3 (2'-5'-oligoadenylate synthetase 3)
- TRIM8 (tripartite motif containing 8)
- ZNF180 (zinc finger protein 180)
- GTF2H3 (general transcription factor IIH subunit 3)

Gene set: colchicine-644
